CPC008 A549 6H-vu0424182-2-10.0
Homo sapiens, Enrichr library LINCS L1000 Chem Pert

Set type: genes differentially expressed after treatment with a drug or compound
Resource: https://clue.io/

Up-regulated or higher (97):
- IFNGR1 (interferon gamma receptor 1)
- FERMT2 (FERM domain containing kindlin 2)
- KCND3 (potassium voltage-gated channel subfamily D member 3)
- NOS2 (nitric oxide synthase 2)
- RGS9 (regulator of G protein signaling 9)
- DKFZP434A062 (uncharacterized LOC26102)
- APOOL (apolipoprotein O like)
- ITPR1 (inositol 1,4,5-trisphosphate receptor type 1)
- POLR2I (RNA polymerase II subunit I)
- HUS1 (HUS1 checkpoint clamp component)
- TAOK2 (TAO kinase 2)
- NCR1 (natural cytotoxicity triggering receptor 1)
- RTN3 (reticulon 3)
- NPHP4 (nephrocystin 4)
- PATJ (PATJ crumbs cell polarity complex component)
- MT1G (metallothionein 1G)
- BEX4 (brain expressed X-linked 4)
- CXCR4 (C-X-C motif chemokine receptor 4)
- COPS8 (COP9 signalosome subunit 8)
- RENBP (renin binding protein)
- PRKCI (protein kinase C iota)
- ATXN10 (ataxin 10)
- SRCAP (Snf2 related CREBBP activator protein)
- ATP1B1 (ATPase Na+/K+ transporting subunit beta 1)
- COPS7B (COP9 signalosome subunit 7B)
- CLCA2 (chloride channel accessory 2)
- DYRK1B (dual specificity tyrosine phosphorylation regulated kinase 1B)
- RFC5 (replication factor C subunit 5)
- CEP104 (centrosomal protein 104)
- NPRL3 (NPR3 like, GATOR1 complex subunit)
- IGHM (immunoglobulin heavy constant mu)
- DDX31 (DEAD-box helicase 31)
- TM4SF1 (transmembrane 4 L six family member 1)
- TCF12 (transcription factor 12)
- ADA (adenosine deaminase)
- NBR1 (NBR1 autophagy cargo receptor)
- ACLY (ATP citrate lyase)
- PSG3 (pregnancy specific beta-1-glycoprotein 3)
- PPFIBP2 (PPFIB scaffold protein 2)
- PIGF (phosphatidylinositol glycan anchor biosynthesis class F)
- MARS1 (methionyl-tRNA synthetase 1)
- ATF5 (activating transcription factor 5)
- NCR3 (natural cytotoxicity triggering receptor 3)
- QKI (QKI, KH domain containing RNA binding)
- MEIS3P1 (Meis homeobox 3 pseudogene 1)
- HUNK (hormonally up-regulated Neu-associated kinase)
- APRT (adenine phosphoribosyltransferase)
- TES (testin LIM domain protein)
- DTNA (dystrobrevin alpha)
- NOX1 (NADPH oxidase 1)
- HAVCR1 (hepatitis A virus cellular receptor 1)
- USP15 (ubiquitin specific peptidase 15)
- KLHL26 (kelch like family member 26)
- KCNJ16 (potassium inwardly rectifying channel subfamily J member 16)
- IL22RA1 (interleukin 22 receptor subunit alpha 1)
- EIF5B (eukaryotic translation initiation factor 5B)
- HSPA1L (heat shock protein family A (Hsp70) member 1 like)
- UBR7 (ubiquitin protein ligase E3 component n-recognin 7)
- TAX1BP1 (Tax1 binding protein 1)
- ETF1 (eukaryotic translation termination factor 1)
- AGPAT1 (1-acylglycerol-3-phosphate O-acyltransferase 1)
- SULT1E1 (sulfotransferase family 1E member 1)
- FTSJ1 (FtsJ RNA 2'-O-methyltransferase 1)
- PHKA1 (phosphorylase kinase regulatory subunit alpha 1)
- DNMT3A (DNA methyltransferase 3 alpha)
- PREPL (prolyl endopeptidase like)
- PRNP (prion protein (Kanno blood group))
- PDIA5 (protein disulfide isomerase family A member 5)
- LHCGR (luteinizing hormone/choriogonadotropin receptor)
- AP1S1 (adaptor related protein complex 1 subunit sigma 1)
- CAPRIN1 (cell cycle associated protein 1)
- PPIA (peptidylprolyl isomerase A)
- GINS3 (GINS complex subunit 3)
- NEU2 (neuraminidase 2)
- TOX (thymocyte selection associated high mobility group box)
- LMO4 (LIM domain only 4)
- MAP2K2 (mitogen-activated protein kinase kinase 2)
- INTS9 (integrator complex subunit 9)
- LSM14A (LSM14A mRNA processing body assembly factor)
- CSK (C-terminal Src kinase)
- CXCR5 (C-X-C motif chemokine receptor 5)
- KRT4 (keratin 4)
- KDM5B (lysine demethylase 5B)
- GATA2 (GATA binding protein 2)
- KRIT1 (KRIT1 ankyrin repeat containing)
- ALDH7A1 (aldehyde dehydrogenase 7 family member A1)
- BRD3OS (BRD3 opposite strand)
- GABPB1 (GA binding protein transcription factor subunit beta 1)
- NPAS2 (neuronal PAS domain protein 2)
- APMAP (adipocyte plasma membrane associated protein)
- LAMA2 (laminin subunit alpha 2)
- FOXN1 (forkhead box N1)
- MTMR7 (myotubularin related protein 7)
- NRP1 (neuropilin 1)
- AFF1 (ALF transcription elongation factor 1)
- MFNG (MFNG O-fucosylpeptide 3-beta-N-acetylglucosaminyltransferase)
- LILRB3 (leukocyte immunoglobulin like receptor B3)

Down-regulated or lower (60):
- ASH1L (ASH1 like histone lysine methyltransferase)
- SSTR3 (somatostatin receptor 3)
- ARPP19 (cAMP regulated phosphoprotein 19)
- APOC4 (apolipoprotein C4)
- PAPPA2 (pappalysin 2)
- GDI2 (GDP dissociation inhibitor 2)
- ADCY2 (adenylate cyclase 2)
- GCAT (glycine C-acetyltransferase)
- ATXN7L1 (ataxin 7 like 1)
- BGN (biglycan)
- HNRNPH2 (heterogeneous nuclear ribonucleoprotein H2)
- AK2 (adenylate kinase 2)
- HADHA (hydroxyacyl-CoA dehydrogenase trifunctional multienzyme complex subunit alpha)
- SLC3A2 (solute carrier family 3 member 2)
- AKT3 (AKT serine/threonine kinase 3)
- RPL18 (ribosomal protein L18)
- FXR1 (FMR1 autosomal homolog 1)
- CD86 (CD86 molecule)
- HNRNPH3 (heterogeneous nuclear ribonucleoprotein H3)
- ATF7IP (activating transcription factor 7 interacting protein)
- PLXNA1 (plexin A1)
- CCDC81 (coiled-coil domain containing 81)
- HADHB (hydroxyacyl-CoA dehydrogenase trifunctional multienzyme complex subunit beta)
- RGS5 (regulator of G protein signaling 5)
- TNFRSF4 (TNF receptor superfamily member 4)
- DNAJC9 (DnaJ heat shock protein family (Hsp40) member C9)
- APBB2 (amyloid beta precursor protein binding family B member 2)
- GATA3 (GATA binding protein 3)
- ABHD2 (abhydrolase domain containing 2, acylglycerol lipase)
- EBAG9 (estrogen receptor binding site associated antigen 9)
- SIKE1 (suppressor of IKBKE 1)
- GABRR2 (gamma-aminobutyric acid type A receptor subunit rho2)
- ABCC3 (ATP binding cassette subfamily C member 3)
- CYP3A43 (cytochrome P450 family 3 subfamily A member 43)
- CNPPD1 (cyclin Pas1/PHO80 domain containing 1)
- ERC2 (ELKS/RAB6-interacting/CAST family member 2)
- CD8A (CD8 subunit alpha)
- RFPL2 (ret finger protein like 2)
- ATP2A3 (ATPase sarcoplasmic/endoplasmic reticulum Ca2+ transporting 3)
- APOD (apolipoprotein D)
- XBP1 (X-box binding protein 1)
- SLC22A1 (solute carrier family 22 member 1)
- CACNB1 (calcium voltage-gated channel auxiliary subunit beta 1)
- SZRD1 (SUZ RNA binding domain containing 1)
- EHMT1 (euchromatic histone lysine methyltransferase 1)
- EDA2R (ectodysplasin A2 receptor)
- AMZ2 (archaelysin family metallopeptidase 2)
- DDR1 (discoidin domain receptor tyrosine kinase 1)
- ASGR2 (asialoglycoprotein receptor 2)
- CIB2 (calcium and integrin binding family member 2)
- CCL5 (C-C motif chemokine ligand 5)
- BCAT1 (branched chain amino acid transaminase 1)
- SOX11 (SRY-box transcription factor 11)
- ABCC6 (ATP binding cassette subfamily C member 6)
- ASB4 (ankyrin repeat and SOCS box containing 4)
- BMP2K (BMP2 inducible kinase)
- DNAH9 (dynein axonemal heavy chain 9)
- CDC40 (cell division cycle 40)
- BRCA2 (BRCA2 DNA repair associated)
- RAB27A (RAB27A, member RAS oncogene family)
